# tolmetin-3347

Organism: Homo sapiens
Source: Harmonizome dataset CMAP Signatures of Differentially Expressed Genes for Small Molecules
Set type: small molecule perturbation
Association: gene-small molecule associations by differential expression of gene following small molecule perturbation
Measurement: gene expression by microarray

Increased expression (98):
ABCC2, ABCC8, ACVR1B, AHCYL1, AHNAK, AKT3, ALDOB, APOBEC1, AQP1, ARHGEF28, BGLAP, BMP15, CACNG2, CALD1, CATSPERZ, CAV2, CCKAR, CCL2, CCNJL, CD70, CDK12, CDK6, CEMIP, CEP41, CHRNA2,
CNTNAP2, CSF1R, CYLD, DRC11, EHD1, ELL2, ERCC2, FHL1, FLJ11292, FOXO4, FRMD1, FRS3, GCKR, GCNT2, GOLGA8A, GPC1, HMOX1, IFNW1, IL1B, INHBA, ITGA3, KCNQ2, KDM4B, KLF1, LAMB2,
LRP12, MIER2, MUC2, NCOR2, NEUROG2, NF1, NME5, NRG2, NUP188, ONECUT2, PAX5, PCDH1, PDE6B, PLK4, PLXNA2, PODNL1, PPP2R1B, PRKAA2, RAB3B, RAB6A, RAB6B, RND1, RNF39, RPS6KA2, RUNX1,
RUNX1T1, RUSC2, SAFB2, SAMD9, SIGLEC15, SIPA1, SLC30A3, SLC7A2, SPON1, SPRR1B, STAB2, STC1, STOML1, STRN, TNFRSF25, TPP1, TYRO3, WDFY3, WDR55, WSB1, WTAP, YY2, ZC2HC1C

Decreased expression (97):
- ELP3 (elongator acetyltransferase complex subunit 3)
- ZNF324 (zinc finger protein 324)
- PDE8B (phosphodiesterase 8B)
- TPK1 (thiamin pyrophosphokinase 1)
- ZFHX2 (zinc finger homeobox 2)
- SPACA9 (sperm acrosome associated 9)
- TCTA (T cell leukemia translocation altered)
- GEMIN8 (gem nuclear organelle associated protein 8)
- THRB (thyroid hormone receptor beta)
- ADAP2 (ArfGAP with dual PH domains 2)
- B4GALNT1 (beta-1,4-N-acetyl-galactosaminyltransferase 1)
- SNAPC2 (small nuclear RNA activating complex polypeptide 2)
- H2BC17 (H2B clustered histone 17)
- VASH2 (vasohibin 2)
- ZNF778 (zinc finger protein 778)
- TPTE (transmembrane phosphatase with tensin homology)
- KLHL21 (kelch like family member 21)
- PIM2 (Pim-2 proto-oncogene, serine/threonine kinase)
- TLR5 (toll like receptor 5)
- DRC9 (dynein regulatory complex subunit 9)
- ZNF16 (zinc finger protein 16)
- ETNK2 (ethanolamine kinase 2)
- CRIP1 (cysteine rich protein 1)
- TTLL1 (TTL family tubulin polyglutamylase complex subunit L1)
- ALG12 (ALG12 alpha-1,6-mannosyltransferase)
- SPATA2L (spermatogenesis associated 2 like)
- MINDY3 (MINDY lysine 48 deubiquitinase 3)
- FBXW7 (F-box and WD repeat domain containing 7)
- LMBR1L (limb development membrane protein 1 like)
- MBTPS2 (membrane bound transcription factor peptidase, site 2)
- RCAN3 (regulator of calcineurin 3)
- BTBD8 (BTB domain containing 8)
- GPR27 (G protein-coupled receptor 27)
- ZFP69B (ZFP69 zinc finger protein B)
- SEMA4D (semaphorin 4D)
- SIRAL2 (SIR2 antiphage like 2)
- LAMP3 (lysosome associated membrane protein 3)
- NOD1 (nucleotide binding oligomerization domain containing 1)
- SLC31A2 (solute carrier family 31 member 2)
- CCDC69 (coiled-coil domain containing 69)
- PCDHB3 (protocadherin beta 3)
- HOXA4 (homeobox A4)
- VLDLR (very low density lipoprotein receptor)
- AFAP1 (actin filament associated protein 1)
- ZSCAN2 (zinc finger and SCAN domain containing 2)
- PCDHB8 (protocadherin beta 8)
- POPDC3 (popeye domain cAMP effector 3)
- PARVA (parvin alpha)
- CLIP4 (CAP-Gly domain containing linker protein family member 4)
- LIME1 (Lck interacting transmembrane adaptor 1)
- GNG3 (G protein subunit gamma 3)
- MITF (melanocyte inducing transcription factor)
- METTL2B (methyltransferase 2B, tRNA N3-cytidine)
- CCDC25 (coiled-coil domain containing 25)
- BMP4 (bone morphogenetic protein 4)
- ZNF446 (zinc finger protein 446)
- FBXO22 (F-box protein 22)
- ZSWIM1 (zinc finger SWIM-type containing 1)
- MTCP1 (mature T cell proliferation 1)
- H2AC13 (H2A clustered histone 13)
- FAM53B (family with sequence similarity 53 member B)
- MYOZ3 (myozenin 3)
- GNG7 (G protein subunit gamma 7)
- ASIC3 (acid sensing ion channel subunit 3)
- SKI (SKI proto-oncogene)
- RLN1 (relaxin 1)
- KAT2A (lysine acetyltransferase 2A)
- MAP4K2 (mitogen-activated protein kinase kinase kinase kinase 2)
- CA5BP1 (carbonic anhydrase 5B pseudogene 1)
- WDR25 (WD repeat domain 25)
- CWF19L1 (CWF19 like cell cycle control factor 1)
- CYP4F12 (cytochrome P450 family 4 subfamily F member 12)
- DCAF4 (DDB1 and CUL4 associated factor 4)
- GADD45G (growth arrest and DNA damage inducible gamma)
- GUSBP3 (GUSB pseudogene 3)
- HDAC5 (histone deacetylase 5)
- KIF13B (kinesin family member 13B)
- PLD2 (phospholipase D2)
- VPS33A (VPS33A core subunit of CORVET and HOPS complexes)
- PADI1 (peptidyl arginine deiminase 1)
- FOXN2 (forkhead box N2)
- VPS9D1 (VPS9 domain containing 1)
- PPP2R3B (protein phosphatase 2 regulatory subunit B''beta)
- SLC67A1-AS (SLC67A1 antisense RNA)
- FER (FER tyrosine kinase)
- SGCG (sarcoglycan gamma)
- TRIM36 (tripartite motif containing 36)
- EGLN3 (egl-9 family hypoxia inducible factor 3)
- TFF2 (trefoil factor 2)
- WDR19 (WD repeat domain 19)
- ZNF358 (zinc finger protein 358)
- MRPL44 (mitochondrial ribosomal protein L44)
- TESC (tescalcin)
- B3GALT4 (beta-1,3-galactosyltransferase 4)
- GFI1 (growth factor independent 1 transcriptional repressor)
- RAB3D (RAB3D, member RAS oncogene family)
- ZNF428 (zinc finger protein 428)
